CPC003 VCAP 6H-ssr 69071-10.0
Homo sapiens, Enrichr library LINCS L1000 Chem Pert

Set type: genes differentially expressed after treatment with a drug or compound
Resource: https://clue.io/

Up-regulated or higher (19):
- AAGAB (alpha and gamma adaptin binding protein)
- ALDH18A1 (aldehyde dehydrogenase 18 family member A1)
- AMZ2 (archaelysin family metallopeptidase 2)
- ARRB2 (arrestin beta 2)
- ASRGL1 (asparaginase and isoaspartyl peptidase 1)
- BAIAP2 (BAR/IMD domain containing adaptor protein 2)
- DCUN1D4 (defective in cullin neddylation 1 domain containing 4)
- DUT (deoxyuridine triphosphatase)
- GINS3 (GINS complex subunit 3)
- GOLPH3 (golgi phosphoprotein 3)
- INVS (inversin)
- MELK (maternal embryonic leucine zipper kinase)
- MSH6 (mutS homolog 6)
- PHGDH (phosphoglycerate dehydrogenase)
- PTK2B (protein tyrosine kinase 2 beta)
- RNF34 (ring finger protein 34)
- SYNGR3 (synaptogyrin 3)
- TNK2 (tyrosine kinase non receptor 2)
- WSB1 (WD repeat and SOCS box containing 1)

Down-regulated or lower (9):
- GABPA (GA binding protein transcription factor subunit alpha)
- HTR3A (5-hydroxytryptamine receptor 3A)
- IL6ST (interleukin 6 cytokine family signal transducer)
- KIAA0319L (KIAA0319 like)
- SCP2 (sterol carrier protein 2)
- TLE6 (TLE family member 6, subcortical maternal complex member)
- ZNF821 (zinc finger protein 821)
- ZNF83 (zinc finger protein 83)
- ZNF862 (zinc finger protein 862)
